Set: Notch Vitro Cross-Presenting Classical GSE110577 1
Species: Mus musculus
Database: Enrichr library RNAseq Automatic GEO Signatures Mouse
Study: GSE110577
Set type: genes differentially expressed between conditions of a GEO RNA-seq study

Up-regulated or higher (249):
Synpo Itgax Msantd1 Trgc2 Scin Pdlim4 Mcpt1 Olfml3 Gpm6b Gstt1 Col1a1 Col3a1 Ttyh2 Angpt1 Gls2 Ccl2 Tpbg Aspn Sfrp4 Tubb2b Rps18-ps6 Fbn1 Gfpt1 Src Timp3
Ocstamp Gbp4 Scara3 Phldb2 Rundc3b Adamts5 Abcg3 Npdc1 Igkc Spic Prelp Dzip1 Pmp22 Foxc1 Plek2 F2r Fst Timp1 Lag3 Prxl2b Gpr4 Dnase1l3 Bcl2a1a Plod2 Dock9
Copz2 Ntn4 Gm14308 Tm4sf5 Hrct1 Akap12 Ak1 Adgrl3 Fgf7 Fermt2 Tmem131 Slc26a7 Ly75 Plscr1 Sema5a Serpinh1 Tead1 Apol9b Hbb-bt Ednra Cyp1b1 Plgrkt Il1b Epas1 Il6
Wfdc13 Bgn Mapk13 Adgrg5 Fbln5 Antxr1 Mgp Lamb2 Mme Nr4a1 Evc2 Gas1 Sort1 Tent5c Rspo2 Plac9 Slc12a2 Mxra8 Vamp5 Bmp4 P3h4 Nsg1 Prss2 Ahr Fkbp14
Vgll3 Fbxo11 C1s1 Ppp1r14a Htra3 Pcsk6 Fstl1 Tspan13 Cd248 Mrc2 Ddah1 Cdh13 Epdr1 Gstm2 Igfbp4 Sparc Prss23 Igsf3 Mical3 Bmp1 Hes1 Mmp2 Ephx1 1500009L16Rik Plpp3
Il1rn Rab38 Zfp503 Bank1 Rab37 Thbs2 Cttn Esm1 Crlf1 Rbfox2 Tnfsf4 Sfrp2 Amotl2 Cd274 Fhl2 Helz2 Prkcb Itm2a Stra6l Myh10 Tpm2 Nid1 Bdh1 Rpl34-ps1 Fn1
Tbc1d4 S1pr1 Apol8 Phlda3 2900026A02Rik Crip2 Rps18-ps5 Mfap5 Prrx1 Cd38 Tnfrsf26 Ptpn14 Maged2 Lpar1 Mgst1 Ndst1 Scd2 Cd300e Adh7 Fat1 Cryab Sox9 Ighg2b Phf24 Bcl2a1d
Gpx8 Lima1 Gja1 Ecm1 Rpl15-ps6 Tle2 Adam23 Col6a1 Abcb1a Syn3 Aebp1 Zfyve9 Flnb Tmem53 Ghr Gm15772 Ccl7 Cpe Sdc2 Gstm5 Nod1 Cxcl5 Serpinb1a Calhm5 Ackr3
Pdcd1lg2 P4ha2 Cxcl12 Islr Tspoap1 Dpysl3 Slc6a13 Cd1d1 Jcad Aldh1l1 Col6a3 Ptx3 Ccdc192 Col1a2 Pdk4 Notch3 Gpr55 Sned1 Smoc1 Tgfb2 Lox Iigp1c Plac8 Chst10 Col2a1
Ccn5 Cald1 Ogn Bicc1 Ltbp2 Gas6 Ebf1 Rps3a2 Nr2f1 C1rb Nrg1 Fkbp11 Cdh11 Treml4 Trbc2 Col5a2 Ccdc158 Cavin1 Igfbp7 Col5a1 Gpc6 Col6a2 Adgrg6 Col12a1

Down-regulated or lower (250):
5031439G07Rik, Abcd1, Accs, Adam15, Ago4, Agpat2, Alcam, Aldh9a1, Amz1, Ankrd55, Anxa1, Ap2a2, Aph1a, Arhgap26, Arid3a, Arrb1, Asgr2, Atic, Atosb, Atp8b4, Bach2, Baiap2, Bbc3, C5ar1, Ccdc32,
Ccl6, Ccr2, Ccr5, Cd200r1, Cd209a, Cd209e, Cd226, Cd300lg, Cd34, Cd37, Cd84, Cdc42ep4, Cdk2ap1rt, Cebpa, Cers5, Cfh, Chchd6, Cldn1, Cln6, Cmtm3, Cmtm7, Cpt1a, Crlf2, Cryl1, Ctnna1,
Cxcr3, Cxxc5, Ahrr, Cysltr1, Dab2, Dapk1, Dapk2, Dgkg, Dgkz, Dmpk, Dmwd, Dnajc28, Dnase1l1, Dpep2, Dpep3, Drg2, Dusp3, Ero1b, Erp29, Esyt1, Exoc3, Exog, Ext1, Fam117a, Fbl,
Fcgr2b, Fcgrt, Fkbp1b, Foxj2, Fxyd5, Gas2l3, Gas7, Gclm, Gna15, Gnai2, Gpr68, H13, Hexb, Hgsnat, Hipk2, Hmox1, Hpcal1, Hpgds, Hspa1a, Ids, Ier5l, Ifi211, Ifnar2, Ighd, Igsf8,
Igsf9, Il6st, Ints5, Iqgap2, Itga1, Itgb7, Jaml, Kcnk13, Kctd14, Kctd2, Khk, Klf16, Klhl6, Klrb1b, Ldb1, Lmf2, Lmo1, Lrrfip2, Ltb4r1, Ly6a, Ly6c2, Lyz2, Map1s, Map2k7, Map3k9,
Lpcat4, Mcub, Me2, Mgrn1, Mib2, Mmp8, Mgat1, Mrip-ps, Mtcl2, Myo1f, Naglu, Natd1, Ncln, Ndrg1, Neurl3, Nfam1, Niban1, Myc, Nol6, Nop16, Ntaq1, Olfm1, Id3, Osgin1, Oxct1,
P2rx5, P2ry6, Pacs1, Pacs2, Padi2, Pak4, Paqr4, Pde4a, Pdgfb, Pea15a, Pex26, Pex5, Phc2, Pkn3, Plp2, Plpp2, Polg, Polm, Polr1g, Ppfia4, Ppp6r1, Prmt5, Psen2, Pstpip1, Ptpra,
Rab3d, Rabac1, Rara, Rasa3, Rbpj, Rcan3, Rcc1, Rgs14, Rassf4, Rpusd4, Rtl5, Rtl8b, Rtn4rl1, Runx1, Rusc1, S100a10, S1pr2, S1pr4, Samd9l, Scamp2, Selenoi, Sema4a, Sema4c, Sema6d, Sh2d3c,
Sh3tc1, Slamf7, Slamf9, Slc35f6, Smad6, Smim10l2a, Snx12, Snx8, Sox12, Spn, St3gal5, Stard8, Stx2, Stx3, Sult1a1, Syne2, Tagln2, Tbkbp1, Tent5a, Tle1, Tm2d2, Tmem109, Tmem151a, Tmem186, Tmem238,
Tmem50b, Tmem63a, Tnfrsf13c, Tnfsf12, Trappc5, Trf, Trim3, Trp53, Trpv2, Txnip, Ubxn6, Unc93b1, Vhl, Vim, Vps26b, Vsir, Zbtb4, Zc3h10, Zfp212, Zfp282, Zfp36l2, Zfp395, Zfp608, Zfp955b, Zyx
